# GSE136340 3 V 4 DARUNAVIR HUMAN

Organism: Homo sapiens
Source: Enrichr library RummaGEO DrugPerturbations 2025
Set type: genes differentially expressed after treatment with a drug or compound
Resource: https://rummageo.com/

Up-regulated or higher (5):
CLSTN1, CSF3, MAP2K3, NRP2, OR2T8

Down-regulated or lower (12):
H2BC4 COL10A1 CEACAM6 IL40 CABCOCO1 OR51M1 STRIT1 CIBAR2 OPCML PCDHA10 GPRIN1 NKX1-2

Study: GSE136340
